Organism: Homo sapiens
Source: Harmonizome dataset LINCS L1000 CMAP Chemical Perturbation Consensus Signatures
Set type: small molecule perturbation
Association: gene-small molecule associations by differential expression of gene following small molecule perturbation
Measurement: gene expression by L1000 assay

Increased expression (73):
- CISD1 (CDGSH iron sulfur domain 1)
- THAP11 (THAP domain containing 11)
- SLC25A30 (solute carrier family 25 member 30)
- FASTKD5 (FASTK mitochondrial RNA regulator 5)
- CASP2 (caspase 2)
- SLC35G2 (solute carrier family 35 member G2)
- PDLIM3 (PDZ and LIM domain 3)
- CTNNB1 (catenin beta 1)
- P4HA2 (prolyl 4-hydroxylase subunit alpha 2)
- STAT5B (signal transducer and activator of transcription 5B)
- HAND1 (heart and neural crest derivatives expressed 1)
- POM121L2 (POM121 transmembrane nucleoporin like 2)
- LSM14A (LSM14A mRNA processing body assembly factor)
- NOCT (nocturnin)
- LRRN3 (leucine rich repeat neuronal 3)
- MTUS1 (microtubule associated scaffold protein 1)
- INCENP (inner centromere protein)
- SCN4A (sodium voltage-gated channel alpha subunit 4)
- APLNR (apelin receptor)
- GPX5 (glutathione peroxidase 5)
- HLA-E (major histocompatibility complex, class I, E)
- ACVR2B-AS1 (ACVR2B antisense RNA 1)
- CKMT2 (creatine kinase, mitochondrial 2)
- KANSL3 (KAT8 regulatory NSL complex subunit 3)
- MOAP1 (modulator of apoptosis 1)
- CCDC177 (coiled-coil domain containing 177)
- WDR45B (WD repeat domain 45B)
- ULBP1 (UL16 binding protein 1)
- ACTN2 (actinin alpha 2)
- NSDHL (NAD(P) dependent 3-beta-hydroxysteroid dehydrogenase NSDHL)
- GSTM4 (glutathione S-transferase mu 4)
- TCL1B (TCL1 family AKT coactivator B)
- EMC7 (ER membrane protein complex subunit 7)
- GRM6 (glutamate metabotropic receptor 6)
- PAQR5 (progestin and adipoQ receptor family member 5)
- KPLCE (KPRP N-terminal and LCE C-terminal like protein)
- ANKRD40 (ankyrin repeat domain 40)
- HEY1 (hes related family bHLH transcription factor with YRPW motif 1)
- TMEM147 (transmembrane protein 147)
- NEIL1 (nei like DNA glycosylase 1)
- TIMM22 (translocase of inner mitochondrial membrane 22)
- MED18 (mediator complex subunit 18)
- OTUB2 (OTU deubiquitinase, ubiquitin aldehyde binding 2)
- USP29 (ubiquitin specific peptidase 29)
- STK4 (serine/threonine kinase 4)
- LOC100130331 (POTE ankyrin domain family, member F pseudogene)
- TERF2 (telomeric repeat binding factor 2)
- SLC18A2 (solute carrier family 18 member A2)
- ACLY (ATP citrate lyase)
- CPB1 (carboxypeptidase B1)
- TAS2R1 (taste 2 receptor member 1)
- CDC42SE1 (CDC42 small effector 1)
- PTENP1 (phosphatase and tensin homolog pseudogene 1)
- CARD8 (caspase recruitment domain family member 8)
- HLA-C (major histocompatibility complex, class I, C)
- SLC7A2 (solute carrier family 7 member 2)
- DUSP13B (dual specificity phosphatase 13B)
- LRP2 (LDL receptor related protein 2)
- RIPPLY3 (ripply transcriptional repressor 3)
- TMEM74B (transmembrane protein 74B)
- FNTB (farnesyltransferase, CAAX box, subunit beta)
- SLC39A8 (solute carrier family 39 member 8)
- GBX1 (gastrulation brain homeobox 1)
- HRC (histidine rich calcium binding protein)
- PXMP4 (peroxisomal membrane protein 4)
- SEMA3G (semaphorin 3G)
- ITGB1BP2 (integrin subunit beta 1 binding protein 2)
- LIMD1 (LIM domain containing 1)
- SLC11A2 (solute carrier family 11 member 2)
- ZMAT4 (zinc finger matrin-type 4)
- BACH2 (BACH transcriptional regulator 2)
- CHI3L2 (chitinase 3 like 2)
- SSX7 (SSX family member 7)

Decreased expression (33):
- TARBP1 (tRNA guanosine 2 -O-methyltransferase TARBP1)
- GCDH (glutaryl-CoA dehydrogenase)
- TULP3 (TUB like protein 3)
- NLRP3 (NLR family pyrin domain containing 3)
- THAP9-AS1 (THAP9 antisense RNA 1)
- PYGL (glycogen phosphorylase L)
- KDELR3 (KDEL endoplasmic reticulum protein retention receptor 3)
- TXNDC9 (thioredoxin domain containing 9)
- ASPM (assembly factor for spindle microtubules)
- CENPF (centromere protein F)
- ALDH4A1 (aldehyde dehydrogenase 4 family member A1)
- GALT (galactose-1-phosphate uridylyltransferase)
- DYNC2LI1 (dynein cytoplasmic 2 light intermediate chain 1)
- SPOCK1 (SPARC (osteonectin), cwcv and kazal like domains proteoglycan 1)
- SMC6 (structural maintenance of chromosomes 6)
- MLH1 (mutL homolog 1)
- VDAC1 (voltage dependent anion channel 1)
- FIRRM (FIGNL1 interacting regulator of recombination and mitosis)
- PLSCR1 (phospholipid scramblase 1)
- PLEKHA4 (pleckstrin homology domain containing A4)
- CCL15 (C-C motif chemokine ligand 15)
- CD83 (CD83 molecule)
- CPLANE1 (ciliogenesis and planar polarity effector complex subunit 1)
- EIF4A1 (eukaryotic translation initiation factor 4A1)
- SMAD3 (SMAD family member 3)
- CSRP1 (cysteine and glycine rich protein 1)
- MDFIC (MyoD family inhibitor domain containing)
- PLBD1 (phospholipase B domain containing 1)
- RAD51AP1 (RAD51 associated protein 1)
- HMMR (hyaluronan mediated motility receptor)
- TAF1D (TATA-box binding protein associated factor, RNA polymerase I subunit D)
- LMNA (lamin A/C)
- ZMIZ2 (zinc finger MIZ-type containing 2)

Gene set: BRD-K16376056
